PLEKHN1
Homo sapiens, CM4AI KOLF21J CRISPRi Gene Perturbation Atlas, Harmonizome

Up-regulated genes (222):
MEP1B, SLITRK1, RBP3, TF, FEZ2, AKR7L, CCNJL, H3C13, P2RY2, VN1R2, GIMAP8, TPPP2, GRIN3B, POLR1A, BTNL8, H3C3, TARP, ADRB2, LMNTD2, GLI3, ARHGDIG, TLR5, TDRD6, RPTOR, SQOR,
TMEM81, ENPP6, ANO3, STYXL2, EFCAB9, NEMP1, PCDHGC4, HNF1A, KRT20, TMEM100, EPO, TM4SF4, NR1I3, RGPD4, BATF2, ASIC4, CFAP276, AGO2, PRSS22, AIPL1, MYO7B, GCM1, NEU4, TUBB1, FAM229A,
F5, ATOH7, ADGRL4, SLC26A7, CA2, OPHN1, GPR22, SEPTIN2, NT5DC4, LIX1, SLC22A13, TMEM185B, ANGPTL6, OTX1, TTC9B, BLNK, AMY2B, UCP1, BUD13, OR2J3, KLHL1, DYDC1, DDIAS, KLK4, SPAM1,
ZNF692, TRPM1, ZNF704, AOC1, BRINP3, GPR85, AVPR1B, LCN1, DZANK1, MYH2, ISLR, CLVS2, DHH, TMEM45B, SEZ6L, SPSB2, IFI27, ALAS2, TMEM225B, CHRNA6, FAM151A, POU3F2, FIBIN, ZNF227, LCN9,
TMEM150B, FAM131C, PRAP1, FABP9, TMEM42, FOXP3, CHI3L2, PACSIN3, CFAP91, PXYLP1, DAPK1, KCNIP1, WDFY3, SYTL3, AMIGO1, TNPO1, RBM7, ABRACL, PANX3, RTP3, MMP3, ARX, FZD1, RXFP1, CCL27,
ANKRD37, FOXN4, ARMS2, DNAI7, ORM2, QNG1, SLC28A2, CHRNB3, DAGLA, MRC1, GLIS1, CD68, PSTPIP1, PRR4, BTLA, MAP3K7CL, GNGT2, AMER2, GJD2, SLC5A12, DRC11L, FOXP2, H1-6, SMG5, NUTM2D,
ATOH1, ASCL3, COXFA4L2, HORMAD2, CRHBP, FSTL3, THPO, GJC2, MEIOSIN, ABCC11, ACKR5, SIRPB1, ARCN1, UBA6, LBX2, ZMYM6, HMX3, XPNPEP1, TTC36, EBI3, GREP1, ASB4, CPEB2, TMED9, CFAP206,
CA1, RS1, PCDH8, TMEM151A, SLC17A3, CMTM2, GPRASP1, CCDC92, TNFSF9, CPHXL, LOC124906892, SPIB, ZNF74, TMEM235, TRIP10, ERICH3, TNNI1, MORN5, LGALS1, LY6L, DDC, RAB7B, HMG20A, CTF1, GDA,
DUSP8, ECM1, RABEPK, CRYBG1, LRRC36, POLR2A, TEKT5, RASSF10, TRPC7, MAB21L1, F2RL2, PDK4, PCDHAC2, RUNDC3B, ARR3, NRIP2, MYO3A, LGSN, KMT5B, FAM237B, YIPF7, RIGI
